Silenced gene: ONECUT3
Species: Homo sapiens
Database: CM4AI KOLF21J CRISPRi Gene Perturbation Atlas, Harmonizome

Up-regulated genes (227):
ACE2, ACKR2, ADIG, ADRA1B, ADTRP, AKR1C3, ALDH9A1, ANKS4B, APOBEC1, ARLN, ARSG, ART1, ASB11, AVPR1B, BLNK, BMX, BPIFC, C1orf56, C1QL4, C3orf22, C5orf52, C7, CALHM1, CCER2, CCR9,
CD1C, CD28, CDCP2, CDHR3, CEACAM7, CEP76, CERKL, CETN3, CLEC14A, CLEC18A, COL17A1, CPB1, CPLANE2, CPN2, CSPP1, CST1, CST7, CTSW, CXCL16, DAW1, DBNDD2, DCT, DCUN1D5, DDX60, DEFB119,
DEFB134, DERPC, DMP1, DMTN, DNAJB13, DSG1, EBLN1, EDN3, EGR2, ENTPD8, ESS2, EZHIP, FAM86B2, FBXO31, FCAR, FGG, FKBP1C, FLRT3, FOXD1, FOXE3, GATA6, GML, GNAT1, GOLGA8O, GP5,
GPR17, GPRC5D, GPX6, GRAP2, GRXCR2, GSTT4, GUF1, HIC1, HLF, HNF4A, HOXB1, HRAS, HSD11B1, HSD3B2, IBSP, IDI1, IFNL4, IFT22, IGLL1, IL22RA1, IL27, IL6, INKA1, INSRR, IRX5,
ISG15, ITIH2, ITK, ITPA, KCNH1, KCNJ1, KHDC1L, KHDRBS1, KLHL13, KRT9, LACTBL1, LAIR1, LCN12, LCN9, LIPJ, LMX1A, LOC124904411, LRRC24, MAG, MAMDC4, MAP3K7CL, MCHR1, MCHR2, MEP1B, METAP2,
MGAM2, MICAL3, MKKS, MORC2, MRAP, MS4A14, MS4A4A, MS4A5, MUC15, MYL3, MYMK, MYOM3, NAT8, NDUFV3, NEU1, NEUROG2, NLRP9, NOL4, NPIPB9, NUBP1, OCSTAMP, OR2T8, P2RX1, PAX8, PCDH12,
PCDHB1, PCDHGB4, PCDHGB5, PDF, PGA3, PGR, PHF24, PNLIP, POF1B, POLD3, POU2AF1, PROX2, PSMA1, PTGDR2, PTGIR, PTPN22, PTPRH, RAB18, RAB40AL, RASL11B, RASSF2, RDH10, REV3L, RGPD4, RNF17,
RNF220, ROPN1B, RP1, S100A14, S100A2, S100G, SCN9A, SCNN1D, SERPINB4, SGPP2, SLC16A8, SLC1A6, SLC22A10, SLC22A9, SLC23A3, SLC35D3, SLFN12L, SMG7, SMLR1, SNIP1, SOAT2, SP6, SPAM1, SPINDOC, SPINK4,
STEAP4, STON2, STX1B, SULT1A4, TAS2R9, TBC1D3I, TLE7, TM4SF20, TM9SF3, TMEM132E, TMEM212, TMEM276-ZFTRAF1, TNFRSF9, TNIP3, TRIM15, TRPC5OS, UBE2J2, UCN, UCN2, UNC45B, UNC93A, WDR93, WNT3A, XPNPEP2, ZCCHC12,
ZNF326, ZNF575
